NAIF1
Homo sapiens, CM4AI KOLF21J CRISPRi Gene Perturbation Atlas, Harmonizome

Up-regulated genes (244):
ABHD17C ACTL8 ADAMTS15 ADGRL2 ADH1B AFAP1L1 ALDH18A1 ALDH3A1 ALKBH6 ANGPT4 ANGPTL5 ANKRD62 AOAH AP1B1 APOBEC4 ARL11 ARMS2 ARRDC2 ARX ATP5MGL B3GALT2 BBS5 BDKRB2 BHLHA9 BHMT2
BSX BTBD16 BTLA C11orf96 C20orf204 C3orf62 CAMK2A CATIP CCDC152 CCDC71L CCDC81 CCDC88A CCDC88C CCN3 CCNB3 CCR9 CD3D CD5 CDK4 CDKL2 CELF3 CELF6 CHN1 CLN8 CNIH1
CPED1 CXCL2 CXCR4 CXorf58 CYP26B1 CYP3A7 DERPC DKK2 DNAJB13 DNAJC15 DSG1 EEF1AKMT3 EFCAB12 EMC3 ENC1 ERAP2 FAM216B FAM221B FAM43B FAM90A11 FCRL2 FGFBP1 GARIN5B GBA3 GBP2
GCM1 GFI1B GLP2R GMFG GPA33 GRIA2 GYPB H1-6 HCN2 HHIPL2 HLF HRAS HTD2 IFI27 IGFBP7 IL2RA IP6K3 IRF8 ISLR KCNA7 KCNE2 KCNJ9 KCTD21 KDELR1 KLK15
KRT17 LAIR1 LAMP3 LAPTM5 LDHAL6B LETM2 LGALS4 LIPJ LOC112694756 LOC122539214 LRRC26 LRRC74B LUC7L MAGIX MAMLD1 MBD1 MEIOSIN MELK MIOX MMP10 MMP20 MNX1 MOB3B MRC1 MTAP
MUSK NELFA NFKB2 NMBR NMUR2 NRGN NUP37 NUPR1 OCM OLAH OLIG1 OPTN OR1B1 OR2A42 OR5B2 OR9Q1 OVCH2 OVOL3 PALS1 PAX7 PDZD9 PDZK1 PKD2L1 PLCD4 PNPLA1
POPDC2 PRH2 PRKCQ PRM1 PRSS50 PSMD3 PTGDR PTGER2 PTGFR PTK6 RAD21L1 RASSF9 RGS9BP RIMS2 RIN1 RLN1 RPS23 SACK1E SAMD11 SERF1A SERPINB3 SERPINF1 SFTPB SH2D7 SIGIRR
SIL1 SLC10A6 SLC17A6 SLC22A23 SLC23A3 SLC25A21 SLC26A4 SLC26A9 SLC2A11 SLC30A2 SLC45A2 SLC5A2 SLC5A6 SLC6A12 SLITRK6 SMIM22 SMPDL3A SOSTDC1 SP7 SPACA9 SPDYE4 SPINK13 SST ST3GAL2 STING1
STK31 STRC SV2B SVEP1 SYT15 SYT9 TCEA3 TCEANC TEKT1 TEKTIP1 TF TFAP2B TFPI THEMIS THRB TMC2 TMEM119 TMEM132C TMOD4 TNFAIP6 TNFRSF19 TOMT TP73 TPPP2 TSPAN19
TTLL9 TTYH1 UBE2S UBQLN1 ULBP1 UTS2R VAX1 WFDC1 WFDC13 WFIKKN2 XKRX ZBTB38 ZCCHC12 ZDHHC14 ZFYVE26 ZNF174 ZNF451 ZNF575 ZPR1
